Set: LJP006 A549 24H-geldanamycin-3.33
Species: Homo sapiens
Database: Enrichr library LINCS L1000 Chem Pert
Set type: genes differentially expressed after treatment with a drug or compound
Resource: https://clue.io/

Up-regulated or higher (110):
- ABL1 (ABL proto-oncogene 1, non-receptor tyrosine kinase)
- ADAMDEC1 (ADAM like decysin 1)
- AFF1 (ALF transcription elongation factor 1)
- AKR1B1 (aldo-keto reductase family 1 member B)
- AKR1C1 (aldo-keto reductase family 1 member C1)
- AKR1C2 (aldo-keto reductase family 1 member C2)
- AKR1C3 (aldo-keto reductase family 1 member C3)
- ANOS1 (anosmin 1)
- BEX1 (brain expressed X-linked 1)
- BRD8 (bromodomain containing 8)
- CCNG1 (cyclin G1)
- CCNG2 (cyclin G2)
- CDK19 (cyclin dependent kinase 19)
- CES1 (carboxylesterase 1)
- CGA (glycoprotein hormones, alpha polypeptide)
- CHGB (chromogranin B)
- CLU (clusterin)
- COL4A5 (collagen type IV alpha 5 chain)
- CPB1 (carboxypeptidase B1)
- CRIM1 (cysteine rich transmembrane BMP regulator 1)
- CRYAB (crystallin alpha B)
- CXCL13 (C-X-C motif chemokine ligand 13)
- CYFIP2 (cytoplasmic FMR1 interacting protein 2)
- DAB2 (DAB adaptor protein 2)
- DAPK1 (death associated protein kinase 1)
- DDC (dopa decarboxylase)
- DDX17 (DEAD-box helicase 17)
- DENND2D (DENN domain containing 2D)
- DNAJC12 (DnaJ heat shock protein family (Hsp40) member C12)
- DUSP14 (dual specificity phosphatase 14)
- EGFR (epidermal growth factor receptor)
- EIF4B (eukaryotic translation initiation factor 4B)
- ENPP2 (ectonucleotide pyrophosphatase/phosphodiesterase 2)
- EPB41L3 (erythrocyte membrane protein band 4.1 like 3)
- ERBB2 (erb-b2 receptor tyrosine kinase 2)
- EXT1 (exostosin glycosyltransferase 1)
- FBLN1 (fibulin 1)
- FNBP1 (formin binding protein 1)
- FOSL2 (FOS like 2, AP-1 transcription factor subunit)
- FTH1 (ferritin heavy chain 1)
- FXR1 (FMR1 autosomal homolog 1)
- GABARAPL1 (GABA type A receptor associated protein like 1)
- GCLM (glutamate-cysteine ligase modifier subunit)
- GOLGB1 (golgin B1)
- GPATCH8 (G-patch domain containing 8)
- GPX3 (glutathione peroxidase 3)
- GSTA1 (glutathione S-transferase alpha 1)
- HBD (hemoglobin subunit delta)
- HBP1 (HMG-box transcription factor 1)
- HEBP1 (heme binding protein 1)
- HLA-DQA1 (major histocompatibility complex, class II, DQ alpha 1)
- HMOX1 (heme oxygenase 1)
- HPGD (15-hydroxyprostaglandin dehydrogenase)
- HSPA1A (heat shock protein family A (Hsp70) member 1A)
- HSPA4 (heat shock protein family A (Hsp70) member 4)
- HSPH1 (heat shock protein family H (Hsp110) member 1)
- IGBP1 (immunoglobulin binding protein 1)
- IGF1R (insulin like growth factor 1 receptor)
- JUP (junction plakoglobin)
- KCNJ2 (potassium inwardly rectifying channel subfamily J member 2)
- KIF5C (kinesin family member 5C)
- KIZ (kizuna centrosomal protein)
- KLHDC10 (kelch domain containing 10)
- KRT17 (keratin 17)
- LBH (LBH regulator of Wnt signaling pathway)
- LTA4H (leukotriene A4 hydrolase)
- LXN (latexin)
- MAN2A1 (mannosidase alpha class 2A member 1)
- MAOA (monoamine oxidase A)
- ME1 (malic enzyme 1)
- MSMB (microseminoprotein beta)
- MYH10 (myosin heavy chain 10)
- NDRG1 (N-myc downstream regulated 1)
- NEFH (neurofilament heavy chain)
- NFIL3 (nuclear factor, interleukin 3 regulated)
- NR3C1 (nuclear receptor subfamily 3 group C member 1)
- NUMA1 (nuclear mitotic apparatus protein 1)
- NXN (nucleoredoxin)
- OSBPL9 (oxysterol binding protein like 9)
- P3H2 (prolyl 3-hydroxylase 2)
- P4HA2 (prolyl 4-hydroxylase subunit alpha 2)
- PDCD4 (programmed cell death 4)
- PDLIM5 (PDZ and LIM domain 5)
- PLD3 (phospholipase D family member 3)
- PLTP (phospholipid transfer protein)
- POLR1D (RNA polymerase I and III subunit D)
- PRUNE1 (prune exopolyphosphatase 1)
- RAPGEF2 (Rap guanine nucleotide exchange factor 2)
- RETREG1 (reticulophagy regulator 1)
- RND3 (Rho family GTPase 3)
- RPL22 (ribosomal protein L22)
- SAMSN1 (SAM domain, SH3 domain and nuclear localization signals 1)
- SCPEP1 (serine carboxypeptidase 1)
- SELENOP (selenoprotein P)
- SLC7A7 (solute carrier family 7 member 7)
- SLPI (secretory leukocyte peptidase inhibitor)
- SNAP25 (synaptosome associated protein 25)
- SOD2 (superoxide dismutase 2)
- ST13 (ST13 Hsp70 interacting protein)
- STAT6 (signal transducer and activator of transcription 6)
- STK26 (serine/threonine kinase 26)
- SULT1A1 (sulfotransferase family 1A member 1)
- SV2C (synaptic vesicle glycoprotein 2C)
- TBC1D9 (TBC1 domain family member 9)
- TGFBR3 (transforming growth factor beta receptor 3)
- UBB (ubiquitin B)
- WIF1 (Wnt inhibitory factor 1)
- ZBTB38 (zinc finger and BTB domain containing 38)
- ZKSCAN1 (zinc finger with KRAB and SCAN domains 1)
- ZSWIM8 (zinc finger SWIM-type containing 8)

Down-regulated or lower (87):
AHNAK2 AKAP12 ALDH1A3 AMDHD2 ANXA1 AREG ASRGL1 ATP6V0B BAMBI BHLHE40 BRCA1 CALM1 CCDC85B CCNE2 CD69 CDCA4 CDK2 CKLF CRIP1 CRIP2 CSTA CTNNAL1 CXCL8 DGKZ DHRS2
DKK1 DUSP6 ENO1 EPHA2 EPHB2 ETV1 EZH2 FHL1 FOSL1 FOXG1 G0S2 GINS2 H2BC8 IER3 ITGA6 ITGB1BP1 KLF2 KLF4 KLF6 LMO4 MCL1 MCM4 MCUB NR2F1 NT5E
PDGFRA PHGDH PHLDA1 PHLDA2 PHTF2 PLAU POLE2 POP5 PRKCA PTGS2 PXMP2 RFC5 RHOB RRM2 SATB2 SCD SERPINE1 SERPINE2 SERPINF1 SHMT2 SLC1A4 SMAD1 SOX9 STEAP1 STX1A
SULF1 TFF3 TFPI2 THBS2 TIMM8B TRIB2 TUBB6 VSNL1 WARS1 WSB2 YWHAH ZBTB18
